# Mitotically Mancr Cycle Triple GSE102155 1

Organism: Homo sapiens
Source: Enrichr library RNAseq Automatic GEO Signatures Human
Set type: genes differentially expressed between conditions of a GEO RNA-seq study

Up-regulated or higher (250):
AHNAK2, AL034550.1, ALDH3B1, ALOX12B, ALOXE3, ALPP, ALS2CL, AMIGO1, AP000769.1, AP1G2, AQP3, ARG2, ARHGEF16, ARHGEF34P, ARHGEF35, ARHGEF5, ARRDC2, ARX, ASPHD2, ATOSA, ATP1A3, ATP6V0D2, ATP8B2, ATXN7L2, AVPI1,
B3GALT5, B3GNT3, BATF2, BIK, BRD2, BRPF3, C11orf52, C2CD2L, C6orf132, CA11, CA13, CAMSAP3, CBX4, CCDC68, CDC42BPG, CDK20, CDS1, CEP126, CEP170B, CHMP4C, CITED2, CLIC3, CNKSR1, CNTNAP1, COQ10A,
CPLANE2, CPT1A, CRABP2, CRY2, CSPG4P10, CXADR, CXCL16, CYP2S1, DHX58, DNAAF3, DNAH2, DNAJB2, DOK7, DPH1, DSP, DYSF, EFNA1, EFNB1, ELF3, ELOVL7, EN2, EPPK1, ERBB3, ESRP1, ESRP2,
F11R, FAM217B, FAM241B, FAM8A1, FAXC, FAXDC2, FBXO6, FCMR, FGD4, FGFR3, FLNC, FMOD, FOSL2, FOXC1, FSTL3, FTH1, FUT1, FUT2, FZD4, FZD5, GATA2, GATA6, GDAP1, GJA3, GLS2,
GMPR, GPNMB, GPR17, GPRC5A, GRB7, GREB1, GRHL3, HDHD3, HERC5, HIP1R, HMCN1, HSH2D, IFIT2, IGFBP6, IL27RA, IL6R, INAVA, INKA2, IRF5, IRF6, IRX3, ISG20, ITGB2, JMY, KCNAB2,
KCNS1, KIF7, KLC3, KLHDC7B, KRT8, KRT81, KRT87P, LCN2, LDLRAP1, LMO2, LPAR2, LRRC73, LSR, MAL2, MAN2A2, MAP1A, MAP3K14, MAPK8IP1, METTL16, MID2, MIDN, MISP, MKNK2, MMP15, MPZL3,
MST1R, MTF1, MTND1P23, NFE2, NMB, NPAS1, NYAP2, OASL, OCLN, OSR2, PANX2, PCDH20, PDE2A, PDE4DIP, PDPK2P, PDZK1IP1, PELP1, PHLDA3, PHLDB3, PIP4K2C, PIP5KL1, PKP2, PKP3, PLEKHG4, POMGNT2,
PPT2-EGFL8, PROSER2, RASSF5, RASSF6, RBM38, RBM47, RHOD, RTN4R, S100P, SACK1B, SACK1E, SACK1G, SACK1H, SCARF2, SCEL, SDR16C5, SEPHS2, SERTAD2, SH2D3A, SLAMF7, SLC22A5, SLC25A22, SLC8B1, SLPI, SMKR1,
SMPDL3B, SNPH, SOCS7, SP6, ST14, ST6GALNAC5, STING1, SUSD6, SYBU, SYNPO, SYTL1, TAF1C, TBKBP1, TENT5B, TEP1, TESK1, TGFB3, THEMIS2, TJP3, TLDC2, TMC6, TMC8, TMEM184A, TMEM40, TNK1,
TOB1, TOB2, TRAF4, TRANK1, TRIM29, TRIM68, TSC22D2, TSPAN13, TSPYL2, TTC21A, TTC39A, TTC3P1, TXNIP, UBN2, USP2, VASN, VSIR, WFDC2, YPEL2, ZBTB7B, ZFP36, ZFP92, ZNF213, ZNF296, ZNF503

Down-regulated or lower (250):
GNL3L, POLR3E, SPECC1L, KIF18A, VTI1A, SEC24B, ABCC4, SLC25A43, ZNHIT6, PRKACB, BRD1, PALM2AKAP2, RSU1, EEF1AKMT2, NCOA3, DIS3L2, DCBLD2, DNAH5, SCAPER, RGS20, ARHGAP11B, SLCO1B7, H2AC18, ITGBL1, PAN2,
FARS2, RHNO1, SLC10A7, PBX4, HDAC8, ESYT1, PTK2, STAG1, C1orf159, JAK1, VPS13C, H2AC11, PTAR1, CAMK1D, SPIDR, NT5DC1, STX8, LPP, KLHL4, H2AC21, TMEM163, VPS13B, ADAMTSL1, GINS4, AC012314.2,
GASK1A, GOLGA4, BTBD9, SYNE2, SPTLC3, PAPPA2, PTPRM, H2BC13, PRR4, GNAI3, RP5-1022E24.6, RBM28, S100A2, FECH, KAT6A, WDR70, OTUB2, FAM111A, CAMK2D, TBC1D5, ZW10, RTEL1, GALC, MAP4K4, GALNT13,
HECW2, EXT1, AC012314.5, RIC8B, MAN1A2, BCAS3, XPO7, H2BC3, TAF1B, H2AC13, H2BC17, H3C2, H3C12, DOCK2, F13A1, TTBK2, MTHFD1L, OLA1, PDE9A, PBK, H3C3, PIN4, DNAJB6, USP46, SMIM20,
SMURF2, ADAMTS12, FLNB, MYLK, AIG1, ATF6, NBPF15, CMSS1, UBE3C, H2BC14, H2BC12L, GPC6, SLC38A10, SAMD4A, PRTFDC1, ZNF346, ATM, FAF1, H2AC14, ERCC8, BTC, H2BC12, POLA1, ATXN7L1, SLC35F3,
SEMA3A, AGAP1, PPP2R3A, FAH, ASCC3, LPCAT1, SMYD3, TDP1, CENPK, ZNF277, RP11-545J16.1, USP31, RBMS3, PAFAH1B1, H2BC11, RIMBP3C, NALF1, PIBF1, PTBP3, APC, BIRC5, KYAT1, AC012314.1, PKP4, H2AC17,
EML4, DTL, ST3GAL3, CAMKMT, XPO5, GRIP1, H2BC6, VRK2, ZNF791, STX18, ME3, FANCB, DPYD, DIAPH2, ECHDC1, STK3, FBXW8, H4C1, H2BC15, FTO, ARHGEF4, AC012314.3, PARD3, PRKG1, PDGFC,
NECTIN3, EIPR1, SCFD2, ZNF804A, MAPK1, MAPKAP1, TENM1, NNT, CPS1, IMMP2L, FRMD6, NEK4, RNF216, AC012314.4, BMERB1, H4C8, RAD51B, TBC1D9, CALD1, RAI14, STAG2, PHACTR2, CDRT4, H2BC5, COL8A1,
H3C10, KIF13A, TMEM71, ECT2, CTNNA1, ARSJ, PRRG1, ZDHHC16, NUF2, PDS5A, H2BC18, UBE2E2, TMEM117, ARHGAP24, TPR, CDK14, CENPA, DOCK4, EXOC2, GRIK4, MAP2K1, ARIH2, ABCB7, CYP4V2, AC012314.6,
CPNE7, THSD4, CD9, TEAD1, ANXA4, CDKN3, ANKIB1, RBCK1, MNAT1, TNFRSF6B, TRIO, KLHL8, NDUFAF2, RNF141, FHIT, STK17A, TGFBI, FHOD3, ZEB1, CENPP, IFT80, C11orf58, SLC41A2, LRBA, CCDC146

Study: GSE102155
